Organism: Mus musculus
Source: Enrichr library SysMyo Muscle Gene Sets
Set type: genes differentially expressed in disease samples or models against controls
Resource: http://sys-myo.rhcloud.com/

Down-regulated or lower (143):
Id1, Galr2, Neo1, Chac1, Tceal1, Fbn1, Ly6d, Myod1, Mmgt2, Tmem126a, Enpep, Fnip2, Foxo1, Slc6a8, Jun, Wdhd1, Ebpl, Ndrg2, Col6a1, Zfp839, Ankrd46, Ranbp3l, Ldhb, Mr1, Cox6a2,
Arsj, Nsg1, Osmr, Jarid2, Id2, Col6a2, Ier3, Adcy9, Hells, Stbd1, Lpar1, Dab2, Rwdd3, Ift43, Eif4ebp1, Pros1, Hscb, Gpd2, Cpm, Gtf2h1, H1f0, Bex3, Adgrl2, Dock7, Cd302,
Loxl3, Rab13, Hoxa11, Tgfb2, Cdh11, Unc5b, Cebpa, Ddx42, Ppp3ca, Slc3a2, Cyp1b1, Srrm2, Pxylp1, Epdr1, Nfatc3, Efemp1, Ifitm2, Mthfd2, Tnfaip2, Cd24a, Ca2, Optn, Ccl11, Enpp3, Tlr2,
Id3, Mgst2, Esr1, Agpat5, Mta3, Ndufv3, Cib2, Myf5, Calml4, Prune1, Mgl2, Ube2m, Steap1, Meis2, Xist, Ado, Hgf, Camp, Ubr2, Gm13821, Snai2, Grina, Smyd4, Hhex, Kcnc2,
Ndufb3, Igfbp3, Mgst1, Gpr155, Lgr4, Glis3, Wwtr1, Klf7, Slc1a3, Cela1, Plpp3, Txndc12, Cstf2t, AIM1, Cited2, Col14a1, Smad7, Slc1a4, Hk2, Bhlhe40, Dram1, Igsf3, Kmt2e, Snhg12, Hddc3,
Bicc1, Emilin2, Imp3, Zfpm2, Desi2, Plxnd1, Pde4b, Smpx, Cdc6, Mcm4, Mbtps2, Ddx5, Lpl, Fam222b, Ccl7, Trmt5, Enc1, Sord

Gene list: MGS1078 Murine C2C12 myotube 6h diff v 0h diff GSE16992
Study: GSE16992
